Organism: Homo sapiens
Source: Harmonizome dataset Tahoe Therapeutics Tahoe 100M Perturbation Atlas
Set type: drug perturbation
Association: gene-drug perturbation associations by differential expression of gene following drug perturbation
Measurement: gene expression by RNA-seq

Increased expression (100):
COL6A3 COL1A1 COL1A2 SOD2 MYH9 FAM13A TGFBI ABI3BP COL3A1 P4HA1 CALR FNDC3B COL4A1 PLOD2 DST GREM1 COL5A2 ASAP1 ANXA2 TPT1 ENO1 WSB1 HLA-A GBE1 MYOF
FBN1 MARCKS SQSTM1 ADM SEPTIN9 CALD1 NAV1 JARID2 RAB1A OGA ATP2B1 COL4A2 GANAB MYL6 CENPF FTH1 ERO1A REV3L LOXL2 DSCAM SPTBN1 GOLGA4 TPM3 COL8A1 IGFBP7
CDK19 SPAG9 MED13L ARRDC3 KDM3A RBMS3 EIF1 THBS1 HILPDA PGK1 ELL2 STC2 HUWE1 EEF2 NFE2L1 EEF1A1 CANX TRA2A KLF6 RPL12 PABPC1 LOX GRIK5 HNRNPA2B1 RPS12
AHNAK FRMD6 NGLY1 SETD5 ATP5F1B RAD21 HSP90AB1 ROBO1 HMGB2 HNRNPA1 RPS3 ABCA1 ZC3H13 EXOC4 HLA-E TOP2A RPS8 SMAD3 GOLGA2 ITGB1 ADGRB3 PRR16 TPM2 PPP1R15A KTN1

Decreased expression (100):
STC1 INHBA NDRG1 HSPA5 MYO10 PITPNC1 CD44 TMSB10 HERC4 MMAB MAP4K4 ADAMTS6 EGR1 CXCL8 ITGA2 P4HB TIMP1 MMP1 SGIP1 HMGA2 TIMP2 CDH13 SASH1 FN1 YBX3
ZEB1 ABL2 ANTXR2 AKAP12 MT2A ATP1B3 LTBP1 PKM ERRFI1 PHLDA1 AKAP13 DCBLD2 ANKRD28 IER3 SRRM2 CEMIP RPL32 ZSWIM6 VDAC1 SIPA1L3 DNER CALM1 GPATCH2L TM4SF1 HSP90AA1
RFX8 AP3B1 MCL1 FRMD4A NR4A2 MYADM LOC112694756 TOP1 BTG1 TMEM158 TMEM165 NOTCH2 CD55 EPAS1 NALF1 ARHGAP22 CCND1 SPRED2 SIK3 NAMPT ZC3H12C HMGA1 UACA SLIT2 NT5E
MCFD2 LMAN1 AHI1 NUMB PPDPF FOXP1 QSOX1 HAS2 IFIT2 COPA TNFAIP3 KIAA1549L PALM2AKAP2 SPRY4 ATP13A3 KIRREL3 POTEF RNF145 DUSP6 AFF3 IL6 FNDC3A UBE2D3 AGO3 SRGAP1

Gene set: Trametinib (DMSO_hTERT-HPNE
Trametinib (DMSO perturbation in hTERT-HPNE cell line (Tahoe Therapeutics)
